Klf5 KO mouse GSE43806 sample 1427
Mus musculus, Enrichr library Gene Perturbations from GEO

Study: GSE43806
Set type: genes differentially expressed after knockdown, knockout, mutation or overexpression of the named gene
Resource: http://www.ncbi.nlm.nih.gov/geo/

Up-regulated or higher (379):
1700048O20Rik, 1700084J12Rik, 2410004B18Rik, 2410024N13Rik, 2810021J22Rik, 5730455P16Rik, 5830417I10Rik, 8030474K03Rik, 9130401M01Rik, 9430025C20Rik, 9530091C08Rik, Abcd2, Abhd17b, Abhd4, Actr6, Adam4, Adgrg2, Adgrg7, Agpat5, Akap10, Aldh1a1, Aldh6a1, Ammecr1, Ammecr1l, Anapc16,
Ankrd12, Anxa3, Ap4m1, Aplp2, Arf2, Arfip1, Arl15, Arl6ip5, Armcx3, Asns, Aspa, Atf3, Atg4a, Atosa, Atp6v0d1, Atp6v1e1, Atp8b4, B4galt6, BC147527, Bmpr1a, Bod1, Brms1l, Bscl2, Bst2, Btf3l4,
Btg2, C1galt1, Ca13, Casp7, Cavin2, Ccdc122, Ccdc125, Ccdc25, Ccl9, Ccnb1ip1, Ccr2, Ccrl2, Cd68, Cep78, Ces2g, Cfap418, Cgrrf1, Chchd1, Chchd3, Clca1, Clca2, Clec4d, Clnk, Clu, Cnih1,
Commd6, Cst7, Ctnnal1, Ctsg, Cul2, Cxcl2, Cxcr2, Cyp2d11, Cytip, Defb8, Dennd4a, Dnajb11, Dnajc18, Dnajc25, Dpy30, Dusp1, Dync1li1, Dynlt2a3, Dyrk3, E2f5, Ear1, Edrf1, Efcab7, Lbp, Eif1ad15,
Eif2b1, Eif2b3, Emd, Ercc6l, Etaa1, Exoc3, F13a1, Fbxo22, Fcer1a, Fkbp2, Fosb, G530011O06Rik, Galnt7, Gdap2, Gfer, Ggct, Gid8, Gk5, Gm10419, Gm10644, Gm10759, Gmpr, Gna15, Gnpnat1, Gphr,
Gsap, Gspt2, Gstm1, Gstp1, Gstp2, H2-T3, H2ac6, H3c15, Hars1, Haspin, Hdac3, Hdc, Hibch, Hmces, Hmgxb4, Hnmt, Cpd, Hp, Hscb, Hspa1b, I830077J02Rik, Ifi44l, Il1r1, Ing5, Ipo8,
Isg20l2, Jam2, Kcnj13, Kcnj14, Kif1c, Kifap3, Klhl4, Klrb1c, Kmt2e, Layn, Lilrb4b, Lrrc40, Ly6g5b, Maip1, Map9, Mapda, Mboat1, Mcpt8, Mettl18, Mettl25, Micu2, Mir103-2, Mir133a-1, Mir29b-1, Mir302c,
Mir32, Mir542, Mir99a, Mirlet7c-1, Mix23, Mmrn1, Mnd1, Mns1, Morc2a, Mphosph6, Mr1, Mrgpra2a, Mrpl36, Mrps17, Mrps26, Mrps31, Ms4a3, Ms4a6b, Ms4a6c, Msantd4, Mt1, Mt2, Mterf1a, Mtmr9, Mtrf1,
Mvb12b, Myl10, Nampt, Nars2, Nckap1, Ncoa6, Ndufb2, Ngp, Nhlrc3, Nipsnap3b, Nob1, Nom1, Nt5dc2, Nup43, Nupr1, Nutf2, Olfr908, Omd, Or10x1, Or10x4, Or5ac25, P2ry13, P2ry14, Pcnx4, Pdlim5,
Pdrg1, Pgap4, Phf12, Phka1, Phospho2, Phtf1os, Pithd1, Pla2g4a, Plaat3, Plcb4, Plk3, Plscr2, Pms1, Pnet-ps, Pnp, Pnp2, Polr1c, Polr3c, Polr3g, Ppbp, Prdx4, Prkca, Prkch, Prkx, Prps2,
Psmc3ip, Psmd10, Psme2, Psmg2, Psmg4, Ptger3, Pvt1, Rab11fip2, Rab24, Rab31, Rab44, Rasgef1b, Rbfa, Rbks, Rbm15, Rbm34, Rbm3os, Rchy1, Rcor3, Rexo2, Rhoj, Rilpl2, Rnf170, Rny3, Robo3,
Rpl13a, Rragb, Rtca, Ruvbl1, S100a8, S100a9, Samd12, Samtor, Scarna8, Sele, Selp, Sgk3, Spp1, Simc1, Skil, Slc16a4, Gda, Slc31a1, Slc35a5, Slc35f2, Smim19, Smpdl3a, Snhg16, Snora20, Snora3,
Snora34, Snora41, Snora44, Snora61, Snord118, Snord14d, Snord33, Snord38a, Snord49b, Snord61, Snord73a, Snord73b, Snord96a, Snrpf, Snupn, Soat1, Sp140, Sp140l2, Spred2, Sptlc1, Srfbp1, Srpra, Stard7, Stom, Stx8,
Sult1a1, Sult2a2, Surf4, Tada2b, Taf10, Taf1a, Taf9b, Tek, Tiaf2, Timp2, Tirap, Tlk1, Tmem267, Tmem43, Tnfaip3, Tnfrsf12a, Tnfsf9, Trim37, Trmt5, Trpc6, Tspan5, Tuba3b, Tubgcp4, Txndc17, Uba5,
Ubxn7, Utp14a, Vaultrc5, Vldlr, Vti1a, Xiap, Xist, Xlr, Xpa, Xrcc2, Zbtb8os, Zdhhc18, Zeb2os, Zfand1, Zfand4, Zfp248, Zfp318, Zfp40, Zfp566, Zfp57, Zfp619, Zfp626, Zfp74, Zfp760, Zfp790,
Zfp799, Zfp87, Zfp949, Zfp952

Down-regulated or lower (221):
Cd19, Ccni, Zfp831, 5031425E22Rik, Rpia, Spc25, Snord68, Mcts2, Gm10033, Ifi35, 4930447C04Rik, Gm12238, Igkv10-96, Timm13, Spa17, Zmat1, Ddx3y, Irgm1, Lage3, Tomm22, Rps19-ps3, Akip1, H2-Ab1, Il7r, Xaf1,
Alg14, S100a10, Kdm5d, Blnk, Srl, Tram2, Fzd3, Tmem9b, Eme1, Pfn2, Fcho1, Mex3c, Snora30, Tmx1, Gvin2, Snord1b, Dcun1d4, Vpreb1a, Fam199x, Akap12, Slc15a2, Zbtb33, Hivep2, Mmaa, Tmt1a3,
Cecr2, Ltb, Ifi205, Or2k2, Smn1, Dnah8, Snora28, Mettl4, Mir30e, Or1o4, Nkg7, Aldoart1, Gdpd3, Zfp286, Zfp1008, Prdm11, Ebf1, Uty, Sdc1, Prkcb, Gm10825, Gm6194, Idh2, Chac2, Asf1b,
Spata13, Gimap6, Gm14430, Naxd, Otud1, Igll1, Ca2, Klk1b21, Stard3nl, Kynu, Wfdc18, Tnip3, Triap1, Tspan6, Zfp1006, Wdr83os, Lef1, Rbis, Zfp119a, Rala, H2ac4, Tmem223, Zfp932, Bank1, Slit2,
Gm14305, Gm5174, Gnrh1, Timm50, Spdl1, Zfp111, Atp1b1, Btbd7, Sycp1, Slamf6, Idi1, Pax5, Bcl7a, H2-DMa, Gch1, Spaca1, Mthfd2l, Elac1, Vta1, Tapbp, BC005624, Tada1, Mirlet7f-1, Fundc1, Cd79a,
Mir218-1, S100b, Rab5b, Tmem255a, Lig4, Rag2, H2-Q8, Usp17ld, Ca1, Zfp971, 6430706D22Rik, Mgst2, Hlf, Vpreb3, Zfp934, Nucleolin, Nedd9, Snord35b, Bfsp2, Rnu2-10, Mir29c, Rida, Usp22, Ptgr1, BC061237,
Il2rg, Klk1b22, Bud13, Snapc5, Arf3, Sema3e, Spart, Mir703, Gm14434, Klk1, Atp13a3, Slc25a13, Prmt2, Eif2s3y, Pop4, Slc9a9, Gins3, Snord16a, Parp11, Timcc, Zfp959, Hba-a1, Gm4724, Trim30d, 2810408M09RIK,
Arl6ip6, Klk1b7-ps, Snora65, Hoxa9, Naaladl2, Zdhhc2, Zfp268, Hacd3, Zfp1003, Snora16a, Snora69, Slc2a10, Zfp975, Rgl1, Gbp2b, Gm2026, Trmt10a, Snord58b, Slc25a37, Plbd1, Mir107, Ndfip1, Gm44502, A730008H23Rik, Rnase6,
Timm8a2, Fam221a, Ei24, Stat2, Cd79b, Pimreg, Iah1, Bet1l, Znhit6, Gdap10, Tceal5, LOC100505143, Ndufaf5, Snora5c, Ccne2, Mrpl14, Thap2, Vmn2r54, Rag1, Mir186, Cd86
